Organism: Homo sapiens
Source: BioGRID ORCS
Library: Human CRISPR Library v.1.1 (CRISPRn, knockout, Cas9)
Format: Pool, negative selection
Genes scored: 17995
Analysis: BAGEL
Hit criterion: Score.1 (Bayes Factor) > 0.0
Study: Behan FM (2019), PMID 30971826

Hits (1935):
TMA7, TBC1D3F, RPP38, PRAMEF6, TOP2A, PFDN6, WDR18, RSL24D1, RPL21, LSM3, RPL26, CDK1, SNRNP25, MED11, HAUS1, SEC13, PSMD11, H2BC3, NAA38, DKC1, GNB1L, RACGAP1, SF3A3, CPSF3, NEDD8,
ATP6V1A, CHMP2A, BRF2, DONSON, RPL6, RINT1, SRSF3, SF3B3, NOP58, RPS23, PCNA, MARS1, DYNLRB1, UBTF, OGT, TUBB, TCP1, PPWD1, LUC7L3, CSNK1A1, WEE1, CHMP4B, DHX37, YJU2, RPF2,
EEF2, RPL11, CSE1L, CCT3, TUBG1, ARIH1, NARS1, MED6, COPB1, PAFAH1B1, MFAP1, PRPF4, MDN1, VPS25, ACTR10, NAA50, LONP1, DHDDS, DDX54, LTV1, RPL13A, TBL3, EIF6, PSMA2, RFC5,
RPS16, PSMC3, WDR75, KANSL2, SNRPD1, RPS21, PRPF38A, CCT8, SNRPD2, POP5, HAUS5, TBCB, EIF3A, FARSB, SNW1, PPP4C, EIF2B2, ANAPC10, TUBGCP4, THOC2, MYC, CKAP5, NDC1, YARS1, WDR77,
VCP, UBE2I, UBA52, POLR1F, TIMM9, SRSF2, SRP54, SNRPG, SNRPF, SNRPE, SNRPD3, SNRPA1, SMU1, SF3B5, SF3B6, SF1, SARS1, RRN3, RPSA, RPS8, RPS3, RPS20, RPS19, RPS18, RPS14,
RPS11, RPL7A, RPL38, RPL37A, RPL36A, RPL36, RPL34, RPL32, RPL31, RPL30, RPL3, RPL23, RPL19, RPL18A, RPL17, RPL15, RPL13, RPA3, RGPD6, RAN, PUF60, PSMG4, PSMD6, PSMA7, POLR3B,
POLR3A, POLR2K, POLR2A, POLD1, PMPCB, PHF5A, PHB2, PHB1, NUTF2, NUBP1, NPIPA5, SNU13, KIF23, KIF11, ISCU, HSPA9, H2BC7, GTPBP4, FAM86B1, ERH, EIF4E, EIF4A3, EEF1A1, DTL, DBR1,
CDC27, CCT4, CCNK, SPOUT1, BIRC5, BCL2L2-PABPN1, BANF1, AURKB, ATP2A2, ARL2, ALG2, ACTL6A, ABCE1, RUVBL2, PSMC4, CIAO2B, ANAPC1, EIF3I, PRMT1, RPLP2, SRP19, RBMX, CCNA2, CDT1, ORC6,
LSM5, XAB2, UBL5, NCBP2, GPN2, COPB2, POLR3H, EIF3D, GINS2, GGPS1, SF3B4, HSCB, TSLIG1, HNRNPL, WDR1, PRC1, LCE1E, TRNT1, EIF4A1, POLR2B, CHEK1, LYRM4, PRIM1, POLR2D, CLP1,
CARS1, LAS1L, EIF5A, NCBP1, WDR43, RPL8, KIF18A, RPL5, DCLRE1B, NELFCD, CDC16, NPLOC4, SEC61A1, EIF3B, RACK1, VARS1, LSM2, SPDL1, KAT8, HYPK, UXT, RRM1, CENPK, TIMM10, PKMYT1,
SART3, EIF2B5, SRSF1, TRAPPC3, GTF3C5, NAT10, GSPT1, SAP30BP, SUPT5H, EIF3F, USP39, ACTR2, MCM7, DAD1, ELL, PLK1, CCT6A, CDC23, TSR2, NUP85, XRCC6, PSMB3, RPS7, SRSF7, USP17L5,
INTS6, CTDP1, NSA2, CDK9, IGBP1, INTS11, RMP64, TRMT112, MED20, TRIAP1, PPAN, SKIC8, ESPL1, RPA1, ERCC3, RHEB, DDX49, PRELID1, NOP16, CIAO3, SAE1, COPS5, PSMD2, RPP21, WDR33,
RANGAP1, RPL10A, ECD, USPL1, PCBP1, EIF2S3, BUB3, ELOB, SEH1L, POLA2, NCAPG, POLR2F, SOD2, RBBP5, NIFK, HJURP, COPZ1, SNRNP200, RSL1D1, SACM1L, EIF3CL, PRPF38B, PSMB4, VPS28, CDC7,
ATR, PES1, NAPA, RPAP1, NSL1, XPO1, POP1, DYNC1I2, CNOT3, DUT, MAK16, HAUS4, FDXR, POLR2C, ELAC2, RCC1, VMP1, TOPBP1, MCM6, TRAPPC1, HAUS3, BOP1, PRPF31, CTCF, RPS5,
IPO13, PAK1IP1, SS18L2, PSMB6, NUF2, UFD1, U2AF2, PRPF19, PSMA6, EFTUD2, U2AF1, NMD3, CINP, SRBD1, TBCD, EXOSC6, POLR2G, EXOSC7, TARDBP, RPL4, PWP2, PSMA3, RBBP4, SUPT16H, POLR1B,
TONSL, BUD23, SSU72, NUDT21, DDX21, POLR2H, CDC5L, KARS1, RPLP0, FERMT2, NAPG, GTF2B, LSM7, RPL14, WDHD1, RPS12, PDPK1, NRDE2, LTO1, SPC25, SNRNP70, DDX47, NOP56, MCM2, ALG1,
PSMA1, RPL12, ZBTB35, HNRNPH1, AFG2B, LSM4, ABCB7, RBBP6, RPS15A, ALG1L1P, SBDS, RAD17, DARS1, IMP4, PSMB5, EIF3G, DIMT1, SMC4, RPS15, RIOK2, RPLP1, NOL10, RTF2, H2AC14, GINS4,
NEDD1, RPL7, PGAM4, ATP6V0D1, POLR2E, RPS6, MRTO4, MED14, PAM16, DNAJA3, KIN, SYMPK, CENPM, NOB1, HINFP, DDB1, SMNDC1, RPL18, PPIL2, TTC27, RBM14, RHOA, HNRNPK, HEATR1, RPL27A,
CENPW, GPN1, MAGOH, NVL, ECT2, RPS28, SKP1, FBL, KRTAP9-4, PDCD11, COPG1, THOC7, SPC24, CHAF1B, CHCHD4, ALG14, NUP43, EXOSC4, RAD51, RPS13, GTF2A2, ACTB, GTF2E2, DDX20, WBP11,
DMAP1, GFER, NPAT, UTP6, RTCB, TOMM22, NOP10, RPL23A, UTP15, CENPA, ELP6, ALDOA, RFC3, QARS1, MED31, FNTB, PMF1, TOP3A, GNL3, DHX15, CDC45, RPS9, SRP68, SEC61G, ELP1,
POLR3K, PSMB7, RRS1, THOC3, RBM25, ELP3, MTREX, NUCLEOLIN, EWSR1, NAA15, POLR1C, RPS24, CRNKL1, TP53RK, TICRR, EPRS1, UBA1, NDOR1, UTP20, POP4, INTS4, ZPR1, THOC5, TIMELESS, TUBGCP6,
SON, GTF3C1, TUBGCP3, TERF1, DPH3, NOL6, ELP5, COPA, H2BC9, RFC2, SCAP, MCM5, CNOT1, TPX2, PSMC6, TARS1, TRMT5, TXNL4A, SF3B2, SDE2, AIFM1, DDOST, PNO1, SUPT6H, EXOSC2,
FIP1L1, EIF1AD, MED4, EXOSC9, RAC1, YBX1, UPF1, DDA1, H3C14, MYBBP1A, KIF4A, NUP50, PPP2R1A, NSF, TXNRD1, TSG101, TUT1, DNAAF10, RBM19, INTS9, POLR2L, IPO11, GINS1, NOC4L, AARS1,
PHAX, DCTN6, TRAPPC2, SNAPC1, EIF2B4, ABT1, ANLN, EIF2B3, GPS1, POLR2I, RUVBL1, PPP1CB, NRF1, IMP3, FARSA, EIF2S1, DDX10, CTNNBL1, CENPN, TIMM29, MAD2L1, BNIP1, MPHOSPH10, KRTAP5-10, COPS2,
NUP98, CDC123, PGGT1B, NELFB, FDX2, POLE, WARS1, CIAO1, METTL16, LETM1, CLNS1A, RPL27, RCL1, CDC37, HAUS6, UTP25, DYNC1H1, EAPP, BYSL, LARS1, ATP5F1D, CCT2, SF3A2, SNAPC4, ARMC7,
SNAPC3, SDAD1, HAUS7, CDC42, NUP93, NXT1, RRM2, CSTF3, ATXN10, CPSF1, MED22, ANAPC5, SRSF11, CHMP6, RPP25L, MARS2, RFC4, XRCC5, NOC2L, ATP6V1E1, DHX9, MRPL17, SPCS3, AAMP, PSMD4,
CDC6, SAP18, PKM, TSR1, UPF2, RPS27A, ACTR1A, KPNB1, MT1E, ERCC2, PMF1-BGLAP, TXN, PSMC1, NKAP, NGDN, PRPF8, CENPE, OSGEP, ILF2, CTR9, ETF1, PPA1, GRPEL1, XRN2, DHPS,
DCTN2, PRAMEF5, DSN1, CLTC, PSMD12, NOL9, ATP5PB, GOLGA6A, NLE1, ANAPC2, HCFC1, H2BC4, RNPS1, BUD31, POP7, AIRIM, MRPL34, GTF3C4, PSMG3, SF3A1, UTP4, MASTL, WDR3, NUBP2, PSMA5,
SLC35B1, INTS2, BRF1, SMG1, RABGGTB, MRPL49, SKA1, RBM17, PPP1CA, USP5, CCT7, VDAC1, FCF1, POLE2, PCID2, NCAPH, MMS22L, LCE1A, TIMM23, DDX51, TAF1C, NUP155, SETD1A, IPO7, EIF4G1,
UBA2, PDCD7, PSMD3, TFIP11, DDI2, THG1L, CWC22, CRCP, SCD, ATP6V1D, ATP6V1B2, PABPN1, TNPO3, TAF1, GTF2E1, CHORDC1, H2BC15, DNLZ, AQR, BCAS2, FAM32A, RPL28, H2BC13, U2SURP, MTOR,
SLU7, RIOK1, ORC1, YAE1, GNL3L, DPAGT1, CDC73, PFDN2, FBXO5, RPP30, INTS12, MLST8, SRCAP, CDK7, PREB, MAD2L2, RNF20, SEPSECS, ILF3, RBM22, PSMA4, GTF2H1, SGO1, ALG11, POLD3,
RBX1, DDX56, GRWD1, PRPF40A, DDX52, OPA1, PRMT5, KRR1, LCE2A, RRP9, DDX5, POLR3C, PSMC2, TOE1, SMC1A, WDR70, TAF10, HUS1, HSPE1, SOD1, TRAPPC11, OIP5, INCENP, RPN1, DEXI,
DPY30, RAD1, CCNH, WDR12, ZCCHC9, EXOSC3, ISY1, HDAC3, GINS3, TUBA1C, MBTPS2, DDX18, DCP2, NDUFB3, PSMB2, MCM3AP, YIPF5, DCTN3, NUP133, POLR1H, LSM6, SCFD1, SNAPC5, DGCR8, WDR36,
ELOC, SIGLEC11, TIMM22, TPRKB, CDIPT, COPS8, NUP160, URI1, MFN2, PLRG1, RBM42, PIK3CA, RAE1, ZNF705D, RFPL4A, TXNL4B, EFL1, TOMM40, GEMIN6, EIF1AX, DDX59, GEMIN4, GTF2H2C, GEMIN7, CHAF1A,
RPAP3, MZT1, NHP2, NIP7, GPKOW, HSPA8, NGLY1, POMP, PTPN11, UTP11, RPL35, COX6A1, POLR3F, BCCIP, WDR46, DHX16, H3C13, GTF3C2, LSM11, GNG11, SMC5, MCTS1, PSMD13, ANAPC4, TOP1,
MCRS1, HAUS8, PRAMEF22, ALYREF, NUDC, EXOSC8, RNGTT, FXN, SNAPC2, CENPC, LSG1, DIAPH3, RPS19BP1, PNN, USP33, ATL2, E2F3, TRRAP, RNPC3, FAM50A, FNTA, PSMD7, SSRP1, ZNF407, RNF103-CHMP3,
DROSHA, GTF2A1, CPSF6, NDUFA11, KRTAP4-11, GPN3, ISG20L2, NACA, LMNB1, PPP1R12A, SMC3, WTAP, NOPCHAP1, NUP35, HNRNPC, TFDP1, RRP1, LCE1F, CNOT7, MRPS21, CBFB, TUBA1B, CDK11A, TBCA, ORC4,
RPA2, CEBPZ, SUMO2, AK2, PPP1R7, NOP14, CTU1, ELP4, SRSF10, SAMM50, SSB, XRN1, TTC1, ACIN1, ATP5F1A, TAF6, CDIN1, GRB2, DCTN5, ATP6V0C, PWP1, H3C15, PPIAL4G, SUDS3, WDR25,
WDR5, GBF1, COPS6, BMS1, AATF, IL6ST, DNAJC17, DOHH, TIMM44, GEMIN8, BUB1, SART1, RPTOR, BTF3, TMA16, COPS4, SMC2, POLR3E, CRKL, NHLRC2, INO80, SYVN1, HAUS2, TELO2, ANKLE2,
WDR82, TUBGCP5, EXOSC5, CAPZB, NAA20, PSMD1, MED17, ZZZ3, MED18, EIF1, H2BC11, ABCF1, GARS1, PDRG1, FKBP1A, CACTIN, SYF2, DHX36, EIF3M, WDR55, RNMT, GABPB1, ZNF207, CTU2, MCM3,
CCDC59, TRIM49D1, GEMIN5, NAA10, PISD, MTBP, THAP1, RHOQ, CRCT1, INO80B, SNRPB, MRPL57, WDR74, BRIX1, SLC7A6OS, GNL2, GLRX3, TTI1, MED30, INTS3, PSMD14, SKP2, CCT5, RPF1, SUGP1,
ESS2, CHMP3, ATP5PO, DDX27, UBE2D3, SNRNP35, COPE, ATP6V1C1, EIF5, LIN52, MED21, EIF3C, PRAC1, ARHGAP11A, NFE2L1, HNRNPM, PIK3R1, STX18, NUS1, CFAP298, POLR1A, VHL, POTEJ, RABL2A, GGTLC2,
SKA2, TEX10, MRPL47, PFN1, AK6, TAF7, ZMAT2, CDC20, TAF12, NDUFA13, BRD4, MRPS35, GTF2H3, RUNX2, HTATSF1, PFDN5, TRAPPC5, IARS1, MRPL36, PLGLB2, RNF113A, NFYB, DNAJC8, SLC9B1, AFG2A,
ADAT3, PNPT1, ATRIP, METTL14, UBB, ZNG1A, GOLT1B, RTEL1, PMPCA, PCF11, NDUFA8, SFPQ, RPP14, TINF2, THOC1, RFT1, ZNHIT3, LIFR, RFC1, MRPL41, MCM4, ZNF335, MRPL43, CHD8, SRF,
KRTAP5-6, NFS1, MEPCE, FMC1-LUC7L2, RARS1, SNX6, PTK2, AKIRIN2, DCTN4, H4C12, GFM1, OTOP1, ALKBH3, NDUFB9, AGAP6, CDK12, PIK3C3, CDK2, COP1, ALG13, PDCD6IP, MAX, MED7, RASA4, COG3,
DDX11, USP10, CXCL11, MRPL53, PSG2, TEFM, POLR1D, MRGBP, STN1, MRPL44, MRPL54, RPL35A, SPCS2, UBE2NL, RPN2, KANSL3, MTRF1L, ZBTB17, PPP1R2, UQCRFS1, UTP14A, GTF3A, RBBP8, LIMS4, CCNB1,
EIF2S2, OSBP, ERVW-1, TAF8, METAP1, RPL22, CDCA8, ZC3H8, RRAGA, EXOC3, NOC3L, RPS29, NDUFS8, CMTR1, MRPL35, BANP, SRPRB, BRPF1, NXF2, POLR1E, COX17, EIF5AL1, RRP36, ACTR6, NOL7,
CHERP, TUFM, DDX41, DENR, PGK1, TLK2, GPR61, TRAPPC8, SEC61B, RMI1, NDUFC2-KCTD14, NELFA, SLBP, PRPF18, ANKRD52, SRP72, INTS8, IARS2, DR1, DNMT1, RRP12, PPP1R10, CCNL1, TIMM13, RPS10,
YPEL5, HAPLN2, ATP5F1B, RPAP2, NSMCE3, VPS29, METTL17, UBE2L3, DHX38, KNL1, H2BC6, H2AC6, PARS2, MRPS10, DICER1, RPL7L1, AHCTF1, ZNG1C, TSEN54, PELP1, MED28, SF3B1, LCE2C, DDX39B, LARP4,
CDC26, LAGE3, CENPT, LAMTOR3, MTPAP, AURKA, ANO3, AARS2, RRP7A, SNRNP27, BPTF, QRSL1, ELP2, MPHOSPH6, BACC1, NOL12, USP37, CDCA5, MCMBP, SRRT, SPDYE1, NUP214, SLC25A38, CSTF1, SCYL1,
ARCN1, NCAPD2, GAGE12H, TANGO6, BUD13, RABGGTA, DDX46, NARS2, PSMB1, FBXW11, LSM10, XPOT, EXTL3, TAF13, RNF40, PHC1, LRPPRC, UQCRB, 729574, ATP5MG, KRTAP4-2, SLC25A3, ESF1, SMARCE1, H2BC8,
MED10, CSNK2B, RMP24, C5orf15, TFB2M, RRP15, CENPI, PARP11, POLE3, RTF1, TACC3, VIRMA, PABPC1, ITGAV, ELOF1, VPS18, PPP1R11, FAM91A1, SMARCB1, COX7B, ANAPC11, DDX24, CELSR2, INTS15, TMEM50B,
SRFBP1, PAPOLA, FECH, MIS18BP1, CD52, ZNF830, MRPS5, INTS1, NDUFS1, CTC1, TRMT6, AFG3L2, ENY2, MED9, DNM1L, MED27, NUFIP1, RBM8A, GAK, PNISR, MRPS23, FTSJ3, RSRC2, EEF2KMT, MTIF2,
MRPL4, MYBL2, MIS18A, SPRTN, H2AC17, CEP55, MRPS25, RAD9A, USE1, MT1B, MRPS18C, MRPL45, DIS3, SUZ12, PTPN23, THAP5, MRPL38, BET1, TADA2A, TMEM167A, SCGB1C1, EIF5B, ARF4, ACSM1, NUP88,
TMEM258, CPSF2, TMEM183A, EXOC1, GOSR2, RPP40, CTDNEP1, H2AC12, PPRC1, DNAJB6, RNF168, YTHDC1, CHD1, MED26, EIF2B1, HNRNPU, MED8, TCOF1, UBE2M, YY1, OXA1L, SIN3A, LDHA, CIRSR, FLII,
VPS16, PDSS1, SEPTIN2, KRTAP5-3, UBA6, PA2G4, ATP23, DDX23, GTF2F1, POU5F1, COG1, ERI1, MMS19, LGSN, OLA1, CHCHD1, DHX33, RTRAF, RAB14, H4C11, MRPS17, UQCRQ, AKR1B15, KRTAP5-1, TCP11X2,
TTK, MRPL55, INTS10, RWDD4, SURF6, MATR3, SHQ1, NASP, FEN1, MBTPS1, SENP6, ZRSR2, FBLIM1, PRAMEF11, WDR83, MCM10, FSAF1, ORC5, HARS1, TUBG2, HIKESHI, MRPS18A, GTF3C3, ANKMY2, PLK4,
LCE5A, DYNLT1, HSPA5, ILK, ATP5F1C, EP400, CDC40, ST6GALNAC5, NDUFAF6, TTC4, FIS1, EEF1B2, NDC80, H2AC7, PRPF6, POTEI, RILP, WDR24, TEN1, NAE1, MOCS3, EEFSEC, DRD5, ENDOG, DHX8,
GEMIN2, COG4, NDUFS2, SMARCA5, TSEN2, FUBP1, GSTA5, TIMCC, GGTLC1, UPK3BL1, SFSWAP, ARL15, LRRK2, SSX4, FBXO42, NOP2, ISCA2, SUCLA2, SRSF6, COXFA4, NOP9, TAF1B, RAMAC, LPCAT3, PI4KA,
MSTO1, PRDX3, RNF4, SRP14, MRPL27, NUP107, YEATS2, UBE2S, BUB1B, GTF2IRD2B, SSX3, NDUFAB1, NUMA1, SOS1, NRBP1, CIAPIN1, MEIS2, RICTOR, NBAS, APC, HMGB3, POM121C, URB2, UROD, DEFB105B,
REP15, MPHOSPH8, ASCC3, TDG, SNUPN, SLC30A9, NFYC, RBM39, LCE3D, MTAP, LIN7C, COX4I1, PARL, TAF1A, CD3D, TRA2B, ZNF143, DNTTIP2, DGLUCY, TMCO6, MET, NDUFB7, VCF2, SPAG5, PRELID3B,
H2AJ, TRIR, LCMT1, TIPIN, KAT5, NUP54, TOMM20, SRP9, MMGT1, VEZT, MRPL37, DCTN1, A1BG, HEMK2, SMC6, ABHD17A, SAFB, UQCRH, OLFML1, MRPS22, MRPS24, SPINK14, ZNF559, DIPK2B, DDX28,
TFAM, COL7A1, SNRNP40, SNAPIN, SINHCAF, TM2D2, MIX23, LIN9, IGLON5, UTP23, VPS50, BRD2, RTN4IP1, LENG8, DAP3, MSANTD4, MCPH1, H3-4, KIFC1, SLC39A7, JUN, PRKAR1A, MRPS16, MRPL16, YEATS4,
LIG4, TSEN34, UFC1, H4C2, USP1, ATP6AP2, BRD8, SLC19A2, TIMM50, UBA5, BRCA1, SVBP, CNOT10, NDUFA9, NDUFAF5, HOXA6, ZNF236, GATB, SPANXA2, STAT3, UBR4, RPS2, ZNF574, CNGA1, BLTP2,
BOLA3, NDUFA2, TIMMDC1, CACNG6, EBNA1BP2, DYRK1A, RNF13, NDUFB4, PPP4R3A, ATP5PD, H2AC16, CMC1, GAPDH, CENPL, ARID2, GADD45GIP1, KRTAP5-11, PSMD8, SYS1, NCAPD3, PLG, MIS12, ZNF492, TTI2, UTP18,
DEFB108B, ICE1, IFNL2, ITM2B, ISCA1, NOP53, SLIRP, DDX50, SKA3, BCL2L1, ORM1, BCLAF1, HSF1, KCNC1, ATP6V1H, MTFMT, ZC3H13, KRTAP4-8, MPRIP, COX6B1, MCL1, ATP6V1F, SPATS1, MTERF3, EDC4,
YWHAZ, ISYNA1, H3C11, PIGK, H3C1, C1D, LIMS1, AURKAIP1, INTS13, AP1S2, COX19, AVPR1A, KAT7, RUNX1, TAAR1, CLCC1, FES, AKAP13, SANBR, INTS5, CLSPN, FAM133B, SBNO1, ZNF630, EMC3,
DMXL1, POLD2, KRTAP21-1, RAP1A, ODR4, FCGR3A, FAM222B, INHBE, PCDHB2, YARS2, VPS72, KRTAP21-2, RARS2, RBSN, TPI1, NOM1, VEZF1, ZNF98, EXOC7, MEIS3, GAR1, HIGD2A, MRPL58, XYLT2, HRK,
YKT6, H3C8, SLC25A33, TMEM230, FNBP4, C4orf46, RBMX2, MRPL18, EAF1, RNF123, CFAP97, RB1CC1, MRPS34, C19orf53, RPS4X, NR2C2AP, PTBP1, RFPL4AL1, MT1HL1, FCGR1BP, MRPL40, HSPE1-MOB4, KTI12, POLA1, EIF4B,
GLRX5, WARS2, NANP, ARPC3, PIP, MEF2B, ZNF468, AKAP3, MRPL20, METTL9, MED19, SNRPA, MYL12A, NFE2L3, EGR2, XRCC2, PGAM1, MSH2, E4F1, ICE2, ESPN, RAB1A, PITRM1, NCAPH2, KXD1,
POLR1G, RBM48, BAK1, PIGY, NPY1R, NUP205, LMNA, DNM2, PNKP, ZC3H10, ZNF705G, LLPH, IL9R, PHF21A, GTF2IRD2, BLVRB, SGSM3, NUDT17, ELL3, RPRD1A, MRPS14, UBQLN4, MRE11, ALDH8A1, ABHD17B,
METTL15, AP1M2, IK, SRRM1, KDM2A, ZNF622, EXOC5, DSCR4, PLEKHM1, DCAF8L1, SCAF11, LCA5L, HEATR3, COX20, PRP4K, ZNF730, CADM4, ZNF320, KMT2A, TMEM242, AKR1D1, ALG10, GABARAP, ZNF593, KRTAP4-6,
FOXN3, MAPKAP1, DPH2, NT5DC2, SUGT1, PARK7, RCC1L, COX18, SHOC2, TNPO1, EIF1AY, NOLC1, AGBL3, RPL37, HNRNPA2B1, ACAP3, CEACAM8, CPD, PRRC2C, ACAD9, BARD1, NDUFC2, PSG5, DHX30, JMJD8,
FAU, SPMIP10, GPR34, NDUFAF4, CTAG1B, GET1, SSX1, LGALS9C, XPO5, CCDC107, TRMT11, ZBTB11, KDM8, MRPL50, UBE2V1, ORC3, ANXA8L1, PDIA4, GATAD2A, RHOT1, TMEM209, SNRPC, NOMO2, NELFE, PGC,
PGAP6, PPAT, H2AC4, TAF5, PQBP1, KIF20A, ACTG1, RAB5A, CCNT1, RCOR2, EBPL, CCDC43, POT1, PYURF, AK4, KRTAP5-8, HAS2, THAP12, CENATAC, ABCA10, MAST1, ODF1, MRPL32, YJU2B, KLHL7,
HORMAD2, ATP5MC1, SEL1L, ZNF382, TBCC, KAT2A, TPGS1, SLC6A17, ACTR8, CCAR1, EHMT2, OTUD1, PLA2G7, UBE2D2, PGD, SFXN4, TSEN15, EIF3E, TAF2, ASIC1, SSX5, GOT2, MRPL1, HAL, CXXC1,
ELF2, PSG6, NDUFS5, KRTAP12-4, H2AB3, KRTAP5-5, HEPN1, TRIM64B, IFITM3, WAC, C22orf46P, MED16, GJA1, LCE2B, NUDT16L1, KANSL1, SMIM3, PTPA, BEX3, SNF8, DPH1, KRTAP9-6, TBP, FAM204A, PSMF1,
FCGBP, TFAP4, FBXL16, GALNTL5, NAA25, ZNF486, HNRNPA1L2, BCL2L12, KCMF1, TAMM41

Screen: Cell-essential genes in GI-1
Genes with a Scaled Bayesian Factor (BF) greater than 0 were identified as fitness genes (hits) for this cell line in this CRISPR screen. The modified BAGEL analysis computed gene-level BFs by the sgRNAs by averaging them instead of summing them. A 5% FDR threshold was used.
Cells: GI-1 (Gliosarcoma)
Setup: Timecourse, 14 Days
Phenotype: cell proliferation
